Organism: Homo sapiens
Source: Enrichr library HDSigDB Human 2021
Set type: gene signatures collected for Huntington's disease research
Resource: https://www.hdinhd.org/

Genes (21):
COL6A1, LYPD2, ERRFI1, EGR1, SARAF, HSPA1A, EPAS1, PRKCI, LTO1, PRKCZ, ELN, RAB31, RHOJ, ZBED3, PTTG1IP, PLEKHA4, OGN, CCN2, TUG1, HSPA1B, FLT1

Gene list: Down-regulated Genes In Dorsal Root Ganglia Of Dox Treated FRDAkd Mice At 16 Wk GSE98790
Study: GSE98790
